Organism: Mus musculus
Source: Enrichr library RNAseq Automatic GEO Signatures Mouse
Set type: genes differentially expressed between conditions of a GEO RNA-seq study

Up-regulated or higher (250):
Mfsd6, S100a6, Gm18747, Sh3rf2, BC100530, D630023F18Rik, Slc26a9, Gjb3, Ptges, Serpinb11, Muc16, Hdhd3, Aldh1a3, Idi2, Bhlhe40, Il13ra1, Myl7, Fuca1, Sesn2, Hspb8, Spib, Gm26992, Krt8, Htr1d, Spink6,
Ptk2b, Plet1, Lypd6b, Fgfbp1, Cldn3, Fga, Krt75, Lancl1, Anxa3, Pla2g2d, Pak6, Csta1, Krt16, Hes2, Epgn, Trpv6, Glb1l2, Klk8, Ap1m2, Gm10182, CAAA01093181.2, Hoxc8, Stpg1, Cpm, Afap1l2,
Krt35, Parp9, Pkp2, Calm4, Cdcp1, Avpi1, Serpinb2, Cdh13, Sema3g, Kctd11, Stfa3, Stfa2, Krt36, Acp3, Urah, F3, Enc1, Hspa2, Nherf1, Krt14, C3, Tnfrsf12a, Spink5, Krt17, Ivl,
Klk7, Vav3, Krt79, Gna15, Ass1, Lratd1, Creg2, Pmp2, Dsg4, Wnt10a, Epcam, AU018091, Cdsn, Lrrc4, Mcpt1, Tuba4a, Clca2, Nat8l, Otor, Anxa1, Ier3, Gm5898, Klk6, Cd93, Oxtr,
Ywhaq-ps1, Areg, Bcl3, Hdac1-ps, Egr2, Dusp5, Krt9, Cd80, Ggt1, Ell3, Rcan1, Hsd17b2, Krt13, Fam162a, Cd151, Serpinb7, Ubd, Krt84, Pou3f1, Cst6, Slco2a1, Ptgr1, Orm2, Myh11, Serpinb6c,
Mybpc2, Actg2, Irf6, Tagln, BC022687, Prrg4, Epb41l4b, Cldn4, H60c, Aldh4a1, D130052B06Rik, Endod1, Krt7, Slamf9, Calm5, Diras2, Fosl2, Slco3a1, Bglap3, Sprr2a3, Dglucy, Krt6b, Mal2, Gbp2, Klc3,
Fzd6, Spink12, Meis2, Kdm5c, Atp6v1c2, GM28046, Spint1, Wnt10b, Coxfa4l2, Serpinb5, Ahnak2, Crb3, Krt5, 1600014C10Rik, Dsg3, Slc4a9, St14, Tns4, Slc2a1, H2-T23, Shroom3, Plek2, Cldn7, Nfe2l3, Cdkn2b,
Dusp8, Rps2-ps6, Krt80, Krt18, Frrs1, Fhl2, Sprr1b, Gjb4, Sowaha, Pmel, Pnmt, Aen, Ildr1, Rec114, Nudt18, Stom, Cldn6, Ly6a, Pla2g2f, Gjb5, Nts, Alad, Itgb6, B4galnt1, Klk11,
Klk10, Serpinb9b, Klhdc8a, Plbd1, Junb, Ppp2r2b, Klk5, Dact2, Blnk, Sprr2a2, Vnn1, Nfil3, Dsc2, Meis1, Ccer2, Magea9, Notch1, Col4a6, Lamc2, Ifitm3, Ifi202b, Cdkn1a, Trim16, Krt12, Gm7984,
Capg, Clca3a2, Vangl1, Nppb, Espn, F2rl1, Ccng1, Vtcn1, Sox15, Plac8, Krt6a, Btg2, Mt2, Lgals7, E2f2, Sprr2a1, Gata1, Eda2r, Sack1g, Marveld2, Kdm6a, Vdr, Myo5b, Edn1, Csrp1

Down-regulated or lower (250):
Tbx6, Unc93a, Syce1, Nphp3, Lcat, Atp6v0a4, Dlg4, Zmym6, Dkkl1, Gm28230, Rdh12, Gm35549, Srsf11, Gabre, Gm10409, Gm3488, Xlr4a, Phf1, Gm9696, Panx3, Gpr50, Fam25a, Gm15710, Igf1, Trim3,
Fzd9, Zim1, Krt77, Acsl1, Vamp2, Miga1, Gnal, Pla2g4f, Them5, Lamtor3l, Zfp40, Magel2, Gm2974, Rfx1, Entpd3, Zfr2, Hapln1, Tlcd3a, Gsta1, Ugt1a1, Rpl36a-ps3, Pcnx2, Hoxa9, Ctrl, Clcf1,
Gigyf1, Zfp420, Aox4, Pou3f3, Gm3252, Gm14398, Kctd4, Fads2b, Comp, Igflr1, Gm10654, Ucma, Sdr9c7, Htr7, Cdhr4, Plekhg4, Rnaset2a, Me1, Plagl1, Kcns1, Zfp133-ps, Pak3, Gsta2, Paqr5, Plekhn1,
Sec23a, Hcar2, Tsga10, Gm6356, Col10a1, Tgfbr3l, Hck, Paqr6, Lipm, Gm7809, Gm8108, Tial1, Gm3149, Doc2g, Shox2, Bpifc, Spns2, Macrod2, Wwp2, Pasd1, Zc3h7a, Lgals3, Srek1, Scn9a, Gm3164,
Adgb, Elf5, Susd5, Snx31, Prpf39, Bicral, Serpinb3b, Nrbp2, Tm6sf2, Adamts14, Mapk1ip1, Omd, Smagp, Luc7l2, Shank1, Zfp948, Col11a2, Slc9a5, Dzank1, Rhbg, Runx2, Pla2g4e, Shisa3, Trpv4, H2-M5,
Atp10a, Adam1a, Ankrd13d, Ttc21a, Sp7, Prelp, Cytl1, Stag3, Hoxa10, Fibin, Gm3020, Nim1k, Gm3095, Serpinb3a, Tmem45a, Col9a2, Adam32, Slc25a22, Rasgrf1, Phka1, Ikzf3, Xlr3b, Grm4, Xlr3a, Acrbp,
Col22a1, Tcirg1, Gm3194, Xlr4b, Xlr4c, Adamts10, Adig, Cacna1a, Septin5, Gm6882, Zfp692, Slc35d1, Ints6l, Slc17a9, Acer1, Sdr16c6, Slc9a2, Gm3752, Foxa3, Epha5, Gm14848, Nipal1, Sgms2, Akap8l, Anxa9,
Pax1, Palm3, Scube1, Cfap161, Dmc1, Gm2237, Tgm3, Gm28042, Chad, Camkk1, Ncf1, Rdh9, Dcdc2b, Cnmd, Hmgn2, Grhl3, A3galt2, Ncmap, Sack1c, Rassf6, Gm10288, Fgfr3, Lmtk3, Ceacam19, Ddx43,
S100pbp, Prkd1, Gpr162, Tesc, Wnk4, Ncoa4-ps, GM42742, Krt4, Hectd2, Gm14042, Tspyl2, RP24-96N12.4, Aadacl2fm1, Gcgr, Rtl3, Aadacl2, Ybx2, Tnfrsf25, Ano7, Abhd14b, Trnp1, Cyp4x1, Akap17b, Fam180a, Gabbr1,
AC152063.15, Csgalnact1, Slc22a17, Gm3411, Itga10, Gm3383, Tns2, Smtnl2, Col27a1, Hoxa11, Clec2g, Crip3, Sp6, 6820431F20Rik, Zfp185, Fbrs, Mocos, Plcd1, Zfp783, Tle2, Smpd3, Sema4g, Adamts19, Ttll3, Aunip

Set: Non-Adhesive Periderm Digit Separation GSE141009 1
Study: GSE141009
